# BRD-K95877457

Organism: Homo sapiens
Source: Harmonizome dataset LINCS L1000 CMAP Chemical Perturbation Consensus Signatures
Set type: small molecule perturbation
Association: gene-small molecule associations by differential expression of gene following small molecule perturbation
Measurement: gene expression by L1000 assay

Increased expression (18):
- CLSTN2 (calsyntenin 2)
- SYNGR3 (synaptogyrin 3)
- CEBPD (CCAAT enhancer binding protein delta)
- ZNF467 (zinc finger protein 467)
- TMEM132A (transmembrane protein 132A)
- KIAA0513 (KIAA0513)
- RXRA (retinoid X receptor alpha)
- EVL (Enah/Vasp-like)
- PGCKA1 (PDCD10 and GCKIII kinases associated 1)
- IAPP (islet amyloid polypeptide)
- PLOD2 (procollagen-lysine,2-oxoglutarate 5-dioxygenase 2)
- CACNA1H (calcium voltage-gated channel subunit alpha1 H)
- CDIP1 (cell death inducing p53 target 1)
- PNLIPRP1 (pancreatic lipase related protein 1)
- TZMP1 (transition zone microprotein 1)
- DNAJC9 (DnaJ heat shock protein family (Hsp40) member C9)
- ABL1 (ABL proto-oncogene 1, non-receptor tyrosine kinase)
- SPEG (striated muscle enriched protein kinase)

Decreased expression (10):
CBR3 CD320 DPY19L1 RALGPS2 COMMD9 DIS3 ECH1 UBR7 DBF4B ACSL5
